Organism: Homo sapiens
Source: Harmonizome dataset LINCS L1000 CMAP Signatures of Differentially Expressed Genes for Small Molecules
Set type: small molecule perturbation
Association: gene-small molecule associations by differential expression of gene following small molecule perturbation
Measurement: gene expression by L1000 assay

Increased expression (4):
- RAP1GAP (RAP1 GTPase activating protein)
- TGFBR2 (transforming growth factor beta receptor 2)
- TIPARP (TCDD inducible poly(ADP-ribose) polymerase)
- WDTC1 (WD and tetratricopeptide repeats 1)

Decreased expression (9):
- CDC20 (cell division cycle 20)
- EIF5A (eukaryotic translation initiation factor 5A)
- IGFBP7 (insulin like growth factor binding protein 7)
- LOC100505650
- MMP7 (matrix metallopeptidase 7)
- PLK1 (polo like kinase 1)
- PRPF4 (pre-mRNA splicing tri-snRNP complex factor PRPF4)
- RGS2 (regulator of G protein signaling 2)
- UBE2S (ubiquitin conjugating enzyme E2 S)

Gene set: BRD-A30655177_LFM-A13_HCC515_24.0_h_111.11_um
